# Salsolidine

Organism: Homo sapiens
Source: Enrichr library LINCS L1000 Chem Pert Consensus Sigs
Set type: genes differentially expressed after treatment with a drug or compound
Resource: https://maayanlab.cloud/sigcom-lincs/#/Download

Up-regulated or higher (243):
PROS1, AKR7A3, MT1F, CHGB, DSG1, MCM5, MMP2, ABHD17A, MAGED1, GLYR1, POLR2I, MYBL1, HELLS, ARHGAP25, ZDHHC6, COL1A2, SOBP, XPNPEP1, VCAM1, A2M, KIT, TIMP3, OLFML3, ELOVL4, ACTA2,
CCL19, CALHM2, HGF, PCOLCE, TES, POLG2, TNFSF10, CLEC3B, LRRFIP1, PALMD, ISOC1, MCAM, COL6A1, PLEKHA5, COL1A1, MYBPC1, HSPA6, PFN2, PLOD3, OLFML2A, KRT2, SLC26A2, LOXL1, SFI1, UNG,
ATP13A3, PRUNE2, AKR7A2, FRY, SLC37A4, STUB1, LTB, TMEM45A, CALML5, ARMCX1, KRT17, CA2, ITGAV, DLC1, MXRA8, SCAND1, ALDH9A1, AKR1B10, XYLT1, KRT16, CXCL14, PVALB, CCL5, RET, BCHE,
PTK7, DSP, NNT, CD1C, ARL4C, SPRR1B, CPE, DKK1, CST6, IL11RA, ADRM1, SPTAN1, AQP3, DNAJB6, CDKN2C, POSTN, NPIPA1, IL1RN, CALML3, BGN, COX7A1, IARS2, LYZ, RBMS1, CAVIN3,
PLXND1, TMEM204, FZD6, CYTL1, LHFPL6, FEN1, CD93, MRPL19, XCL1, FHL1, PLEKHA1, TBCB, FGFR1, COL6A2, C1S, ADIRF, NREP, COL3A1, WWP2, FSTL1, KCTD12, PTP4A3, MT1G, SPARC, CSPG4,
CNPY3, ARHGEF40, PTPRM, CD3D, METRN, ANK2, ATP6V0E2, GSAP, FLG, ABLIM3, PDLIM2, INSM1, ZIC1, ZGPAT, SULT1C2, JAG1, PTGER4, CSRP1, UCHL1, TRAPPC3, FGFR2, TEX261, NOTCH3, KRT14, PPP1R3C,
MNS1, PHTF2, EDRF1, SGCB, SVIL, CD151, COQ8A, RFTN1, CXCL12, PRSS3, DNAJA3, COL2A1, NDRG2, GLS, IL6R, MCM7, CSTA, ABAT, RUVBL1, F12, ARHGAP29, S100A7, KRT1, SERPINF1, COL6A3,
MMP9, ZW10, CTSA, EIF4G1, PRKCA, RETREG1, SPRR1A, LGALS3, ARNT2, SUN1, RGS4, TPPP3, DSC1, UBQLN2, VPS28, EXPH5, ACTN4, ISLR, GUCY1A1, HPGD, MAGEH1, HAPLN1, IL17RB, MICAL2, SAC3D1,
ENDOD1, FXYD1, PRR7, MCM6, ZNF148, S100A2, ESYT1, LIN37, PLVAP, ANXA5, SLC2A4RG, PHKA1, PAM, MGP, SPARCL1, LY6D, STC2, DEGS1, NR3C1, RGS5, TNFRSF21, COL21A1, CITED2, NFATC3, FABP7,
CRIP2, STK39, FRZB, TSPAN7, TSPYL5, COL15A1, TUBA1A, RHCG, ABHD3, COXFA4L2, RCAN2, DNAJB2, PLXNA2, SFN, PLXNA1, AHR, ASPN, TBX2

Down-regulated or lower (247):
ABCB6, ACOT13, AGR2, AHCYL1, AIM2, ALOX5, ANOS1, ANTXR1, ANXA3, AOC1, AP1S2, AP3S1, AREG, ARL8B, ATF3, B3GNT2, BASP1, BCL2A1, BMP6, BST2, CAMK2N1, CASK, CASP10, CCK, CD163,
CD38, CD55, CDKN1A, CDV3, CEACAM1, CEACAM6, CFD, CGA, CITED1, CLDN10, CNIH1, COPS2, COX7A2, CPA3, CREM, CTSS, CUX2, CXADR, CYP26A1, DACH1, DAPK1, DEPTOR, DLG5, DLK1, DTX4,
DUSP1, EGR1, EIF2S3, EIF5A, ELL2, ENC1, EPCAM, EREG, ETHE1, EVI2A, EXOSC4, F3, FCMR, FGF13, FGG, FHL2, FLRT3, FNBP1L, FOLR1, FTH1, GABRA5, GABRE, GAS1, GBP2, GMFB,
GPRC5A, GSTM3, GSTP1, GSTZ1, HERC5, HIC2, HINT1, HMG20B, HP, HS2ST1, ID3, IDO1, IFIT2, IL15, IL6ST, IRF4, ISG20, ITGB3, KLHDC2, KRT18, KRT19, KRT7, KYAT3, KYNU, L1TD1,
LAPTM5, LIN28A, LMO3, LSM3, LTA4H, LTBP1, LY96, MAGEA12, MAGEA3, MAGEA6, MALL, MALT1, MAP7, MAPK1IP1L, MBOAT2, MCF2L, MERTK, MGLL, MGST3, MLLT3, MMD, MME, MMP12, MRPS16, MSRB2,
MUC16, MYB, MYC, NAMPT, NCF2, NEBL, NEFH, NPY1R, NR2F6, NSA2, NTS, NUDT4, OLFM1, OLFM4, OLR1, OPHN1, P2RX5, PAEP, PAK1, PBX1, PDE2A, PDE4B, PDE8B, PDK4, PEG10,
PEG3, PER1, PFKFB3, PHACTR1, PIP5K1B, PLAC8, PLK1, PLPP2, PNOC, POLD4, PPA1, PPBP, PRKAR2B, PRSS21, PRSS8, PSMA3, PTGES, PTP4A1, RAB11FIP1, RAB5A, RAB9A, RAC2, RAPGEF2, RBBP4, RBM34,
RBM47, RCHY1, RPS27L, RSL24D1, RTRAF, S100A9, S100P, SCD, SCNN1A, SEC14L1, SELENOF, SELENOP, SELL, SERPINA1, SET, SGCE, SKP1, SLC1A1, SLC25A37, SLC2A3, SLC35F2, SLC39A8, SLC5A6, SLC67A1, SLC7A11,
SLC7A7, SLCO1B3, SLPI, SMARCD3, SORD, SPINK4, SPINT2, SPON1, ST6GALNAC5, STOM, STXBP2, SYNGR3, TCEA1, TCIM, TCN1, TENT5C, TF, TFAP2C, TFDP2, TFPI, TFPI2, THEMIS2, TIMM9, TIMP2, TJP1,
TMEM135, TMPRSS4, TNC, TNFRSF17, TNIK, TNIP1, TNNT1, TPBG, TPM4, TRAM1, TSC22D3, UQCRH, UST, VDAC2, VSIG4, WASF1, WDTC1, WFDC1, YME1L1, YPEL5, ZNF532, ZNF586
